Organism: Mus musculus
Source: Enrichr library Drug Perturbations from GEO
Set type: genes differentially expressed after treatment with a drug or compound
Resource: http://www.ncbi.nlm.nih.gov/geo/

Up-regulated or higher (273):
Acadm, Acads, Acadvl, Acbd4, Aco2, Acot13, Acot7, Acp5, Acsl1, Acta1, Adig, Adipoq, Adrm1, Agpat2, Ak2, Akr1b1, Alad, Aldh1a7, Aldoa, Amy1, Aoc3, Ap2s1, Apoc1, Aqp1, Arhgdia,
Arxes2, Asns, Atp2a1, Atp5f1c, Atp5f1d, Atp5mc3, Atp5me, Atp5mj, Atp5po, Atp6v0d1, Avil, Basp1, BB144871, Bckdhb, Bnip3, Bscl2, Ca3, Calcb, Camk2b, Cbr1, Ccl19, Cdo1, Cebpa, Ces1d, Ces1f,
Cfd, Chchd10, Chchd2, Chchd6, Chgb, Chst1, Cidea, Cidec, Cldn5, Cmbl, Comt, Cox5b, Cox6b1, Cox7a2, Cox8b, Cplx1, Cplx2, Cpne6, Cs, Ctxn1, Cyc1, Cyp2e1, Dbi, Ddn, Decr1,
Dgat2, Dhcr7, Ech1, Elob, Eno1b, Eno2, Epas1, Ephx2, Etfa, Etfb, Fabp4, Fabp5, Fah, Fasn, Fh1, Fitm2, Fkbp1b, Flot1, Fmod, Fxyd2, G0s2, Gabarapl1, Gapdh, Ghr, Glb1l2,
Gm10335, Gm10709, Gm12508, Gm16374, GM19586, Gm9790, Gnai1, Gng3, Gpat3, Gpd1, Gpi1, Gpt2, Gpx1, Grina, Grpel1, Gsta4, Gstp1, Gstz1, H2ac18, H2bc13, Hadh, Hcfc1r1, Hint2, Hmgcs1, Hspb1,
Idh3b, Idh3g, Ifi27l2a, Igha, Igkv6-23, Igkv8-30, Inmt, Insig1, Iscu, Ldha, Ldhb, Lep, LOC100503055, Lpl, Lxn, Lypd2, Map1lc3a, Map7d1, Mdh2, Mgll, Mmd, Mogat1, Mpc1, Mrps28, Mtres1,
Nap1l4, Nap1l5, Ncdn, Ndufa13, Ndufa3, Ndufa5, Ndufa8, Ndufb11, Ndufb3, Ndufb7, Ndufc1, Ndufs2, Ndufs3, Ndufs5, Ndufs6, Ndufs7, Ndufv1, Ndufv2, Ndufv3, Nherf2, Nmb, Nnat, Nnmt, Nrg4, Orm1,
Pam16, Paqr4, Park7, Pcbp3, Pck1, Pcp4, Pcyt2, Pde3b, Pdk4, Pdxp, Pebp1, Pepd, Pgd, Pgrmc2, Plaat3, Plin2, Plin4, Pmp2, Pmvk, Pnpla2, Rbp7, Pon1, Ppa1, Prkar1b, Proca1,
Prph, Prx, Prxl2b, Ptprb, Pygb, Reep5, Resp18, Retn, Rgcc, Rnf187, Rpl13, Rpl38, Rps27rt, Rtn1, Rtraf, Cd36, Scd1, Scg2, Scg3, Scn11a, Sdhb, Sephs2, Sh3bgrl3, Sik2, Sil1,
Slc25a20, Slc35e3, Slc36a2, Slirp, Smdt1, Snap47, Sncg, Snrpn, Acat2, Sptan1, Srebf1, Ss18l2, Stab2, Stmn2, Suclg1, Surf1, Susd2, Syn1, Taldo1, Tecr, Thrsp, Timp4, Tkt, Tmem120a, Tmem130,
Tmem205, Tmem223, Tnnc2, Tnnt3, Tomm34, Tppp3, Trarg1, Tspo, Ttr, Tuba4a, Tubb3, Tubb4a, Uba52, Uqcc5, Uqcrc1, Uqcrc2, Uqcrfs1, Vat1l, Vwf, Wdr7, Ywhab, Ywhah, Znhit1

Down-regulated or lower (327):
Gm19579, Sdc4, Ctss, Cd209f, Cldn25, Zfp931, Poglut3, Sgk1, Anxa3, Ackr3, Gadd45a, Fstl1, Mmp2, Oaz1-ps, Rell1, Btf3, Leprot, Man1a, F13a1, Col6a1, Ccn2, Malat1, Smoc2, Fth1, Rhoc,
Dock9, Mrc1, Fcgr3, Ppp1r12a, Cbfb, Phlda1, Mcpt2, Ctxn3, Dcn, Sema3c, A2m, Cd9, Dennd5a, Calu, Zc3h11a, Uap1, Pcnp, Tmco1, Egr2, Ptma, Rnf7, Ephx1, Col5a2, Ogn, Lama2,
Spry2, LOC100503721, Naa20, BC052688, Gm14419, Dleu7, Serpine2, Hnrnph1, Prg4, Kdelr3, Pcolce, Abi3bp, Glipr2, Retnla, Irf2, Abca8a, Itm2a, Med21, S100a8, Rpl6, P4hb, Rplp0, Manf, STXBP3A, Ccl11,
Papss1, Gpc3, Cxcl13, Susd6, Tvp23b, Plac9, Nupr1, Smad4, Bicc1, Cyba, Sec24d, Atp8b1, S100a9, GM19831, Ms4a4d, Irf2bp2, Fn1, Ctsb, Lpar1, Lgi4, Eif4a2, Ptges3, Kank2, Rnase4, Erh,
Emp3, Pdia3, Gm5805, Hexa, B4galt1, Apod, Cp, Col3a1, Lyve1, Frmd4a, Fbxl14, C4b, Ank, C1s1, Ccn3, Stra6, Myo1h, Serinc5, Immp1l, Selenom, H2-Ea, Ppib, Arl6ip5, Mpzl1, Col15a1,
Rnf145, Cops9, Pf4, Clic6, Olfml3, Fam168b, Ccl21a, Ly6a, Ugdh, B3galnt1, Fcgrt, Hexb, Ireb2, Ly6c1, Ngp, Rps14, Fap, Srgn, Itgb8, Slc12a2, Chsy1, Thbs4, Crispld2, Entpd2, Rcn3,
Igfbp5, Spcs2, Nfkbia, Rin2, Camp, Smarcd2, Selenok, Hax1, Hnrnpa3, Lamp1, Timp3, Sat1, Gstm2, Pla1a, Ngf, Mustn1, Serpinb6a, Rhob, Clec4a2, Ndufa9, Kcnj13, Eef1a1, Ddit4, C5ar1, Sfrp5,
Rhoj, Sfrp2, Lcn2, Cebpd, Sdc2, Dync1li2, Rps8, Gatm, Eif2s3x, Paip2, Perp, Tmem256, Nrep, Tceal8, Aspn, C1qc, Ccl12, Rnase2a, S100a11, Ccl7, Cst3, Fabp7, Tceal9, Casq2, Klf4,
Wfdc17, C3, Mcpt4, Frmd6, Emilin2, Clic1, Lamc1, Dpep1, H2-Eb1, Pdlim4, Rsl24d1, Rhou, Sfrp4, Rnf111, Errfi1, Esyt2, H3f5, Ifi202b, Npm1, Ndrg1, Fgfbp1, Mela, Srp54a, Ecm1, Fkbp7,
Sptssa, Clk1, Efemp1, Eif1b, Srpx, Gas6, Rpl7a, Ldlrad3, Gfpt2, Dusp1, Cpxm2, Pcbp1, Serping1, Ddr2, Cd163, Fxyd6, Procr, Calm2, Slc71a2, Ostc, Pkd2, Hnrnpa1, Ccl6, Pros1, Timp2,
Cxcr4, C1qb, Ptgds, Scara5, Pfn1, Laptm4a, Actb, Il33, Crip1, Txnip, Clec2d, Rpl17, Cma1, Eeig2, Serpinf1, Hba-a2, Vit, Ccl9, Axl, Cd34, Angptl7, LOC100504226, Nedd4, Luc7l3, Mdfic,
Clec10a, Lum, Antxr1, Kctd10, Gjb2, Nop53, Dusp6, E430024C06RIK, Tyrobp, Tgfbr3, Adam9, Hbb-b1, Marcks, Srsf5, Ei24, Naca, Ssr3, Lyz1, Gm5643, Dpp4, Folr2, Scd2, Sec13, Serpina1b, Spp1,
Asah1, Anxa1, Efhd1, Snrnp27, Atf5, Col1a1, Herpud1, Myadm, Thbs1, Gpc4, Ccl8, Fbn1, Csgalnact2, Rps2, Serpinh1, Qpct, Cd74, Ccl2, Lyz2, Gm11847, Gstm5, Col1a2, Arl8a, Gng10, Atp1a2,
Pcolce2, Ifitm3

Gene list: rosiglitazone 77999 mouse GSE11343 sample 2672
Study: GSE11343
